PGR KO MOUSE GSE39920 CREEDSID GENE 3080
Mus musculus, Enrichr library TF Perturbations Followed by Expression

Study: GSE39920
Set type: genes differentially expressed after knockdown, knockout, mutation or overexpression of the named gene
Resource: http://www.ncbi.nlm.nih.gov/geo/

Up-regulated or higher (313):
Ptprs, Cavin2, Hspa9, Gaa, Srrt, Pum2, Pabpn1, H1f0, Dnaaf10, Gabarap, Dio2, Nbl1, Igkc, Ly6e, Cul1, Hsd17b11, Lbp, Fbln1, Rbp4, Cdc42, Prnp, Pigr, Sp1, H2ac6, Cd99,
Apoe, Fxyd3, Spred2, Grina, Ogt, Actn4, Rabac1, Mbnl1, Ehmt2, Gsn, Nfix, Dlx5, Cd164, Ctsl, Me1, Srsf2, Ssrp1, Atf5, Ahnak, Pnrc1, Ddx39b, App, Prpf8, Rps3, Txnip,
Eef2, Csnk1g2, Pttg1ip, Akirin2, Sat1, Mapk14, Eef1d, Rps5, Slc25a19, Cd24a, Galnt2, Plat, Lipe, Atp11a, Cdc42ep4, Rpl28, Tgfbi, Smndc1, Lats2, Pdxk, Tacstd2, Gpam, Hdgf, Anapc5, Marchf7,
Xpr1, Pltp, Slc27a1, Trim28, Ing1, Epc1, Pik3r1, Rela, Cfd, Aldoa, Prss23, Rarres2, Ets2, Jchain, Smad1, Hp, Cox7a2l, Pdha1, Arhgdia, Gsk3a, Ptbp3, Ifitm3, Xdh, Cyp2e1, Tmem123,
Acly, Thrap3, Skp1, Tmem43, Lrrc58, Med24, Gtf2i, Adipoq, Mknk2, Ice1, Pdgfa, Timp3, Bcat1, Gas6, Ldha, Eif3g, Hmgb1, Rin2, Hnrnph1, Macf1, Cog6, Map1lc3b, Hspa5, Mtch1, Mapk3,
Gja1, Tspan8, Ephx1, Pcdhga10, Perp, Psat1, Xbp1, Mecp2, Cic, Ubc, Anpep, Id1, Ltf, Tnxb, Eya2, Igfbp6, Cebpb, Slc44a2, Id3, Vps28, Zfp36l1, Dazap2, Pnrc2, Tspan4, Mgp,
Gjb2, Sbds, Fmo1, Tcf4, Rev3l, Ech1, Nucleolin, Ampd3, Pcna, Inmt, Dync1h1, F11r, Igkj1, Mark2, Napa, Gdpd3, H3f3b, Unc50, Adcy6, Lrp1, Gdf10, Timm23, Gnai2, Cfh, Aplp2,
Rpl18, Cd47, Zfp36l2, Efnb2, Emp1, Enpp2, Cxcl14, Arf1, Fam107b, Eif3d, Mfge8, Wfdc2, Nckap1, Fndc1, Stard10, Htra1, Ccnl2, Vasp, Eif1, Ptp4a1, Prdx1, Thrsp, Iglc2, Gabarapl1, Ncor2,
Clec3b, Ppp2r5a, Srebf1, Gstz1, Nr1d2, Zranb2, Itm2c, Rnf149, Apcdd1, Scarb1, Nisch, Arl2bp, Pfn1, Rmnd5a, Ddx17, C3, Klf9, Lmna, Tpi1, Dnajc10, H6pd, Slc3a2, Krt19, Id2, Chd4,
Armc10, Gatm, Tuba1b, NR1I4, Fth1, Cirbp, Aebp1, Fgfr2, Ptprf, Ccnd1, F3, Fasn, Sfxn1, Cab39, Retn, Tnpo2, Prpf6, Cadm1, Clptm1, Elovl5, Rpl36, Cdh16, Pck1, Rac1, Chchd10,
Anxa11, Chtop, Myl12b, Ighm, Angptl2, Rere, Rnase4, Dcn, Cidec, Ctsf, Mcm5, Rpl19, Dbi, Srsf5, Ppp1cc, S100a11, Irag1, Slc1a5, Dctn1, Sppl3, Pcbp2, Slc25a39, Cldn5, Il10rb, Tubb6,
Mpc2, Arl4c, Itm2b, Maged1, Zmynd11, Rpl8, Nfe2l2, Thy1, U2af2, Fkbp4, Tef, Rrbp1, Abca1, Aldh1a1, CLCA3P, Ddx5, Eif5, Serping1, Csad, Nrp1, Lsp1, Slc25a1, Pkp4, Acsl1, Numa1,
Rpl13, Tkt, Mid1ip1, MARC2, Rnf10, Fn1, Lpl, Cyb5b, Cndp2, Cd74, Ubl3, Pcbp1, Anp32b

Down-regulated or lower (216):
Abracl, Acaa2, Acod1, Acot7, Acta1, Acta2, Actb, Actc1, Actg1, Actg2, Adh5, Adipor2, Anxa1, Anxa2, Atox1, Atp1b3, Atp9a, B2m, Basp1, Bcl3, Bgn, Birc6, Btf3l4, Cacna1b, Calb1,
Calca, Calm1, Caprin2, Cavin3, Cd14, Cd9, Chmp6, Ckb, Cldn3, Cnn1, Cnn3, Col15a1, Col1a1, Col1a2, Col3a1, Col5a2, Col6a3, Col9a1, Colq, Copb2, Cox17, Cox5b, Cox6a1, Cox7c, Creb3l1,
Ctsd, Cyc1, Cystm1, Ddah2, Des, Dmpk, Dpt, Dscaml1, Dstn, Dvl2, Eef1a1, Egln2, Emd, Etnk1, F2r, Fars2, G6pc3, Galm, Got2, Gpx2, Gstm1, Gstm2, Gstm3, Gsto1, Gtpbp2,
H2bc4, Hbegf, Hdc, Hif1a, Hmgcs2, Hnrnpl, Hopx, Hoxa10, Hoxa11, Hsp90b1, Htt, Ier3, Igf1, Ihh, Il15ra, Inpp4a, Ivns1abp, Kctd12, Klhl9, Laptm4a, Lgals1, Lhb, Lims1, Lmo4, Lrp2,
Lum, Mdk, Med22, Med27, Mme, Mmp14, Mrps7, Msrb1, MT2A, Mtfr1l, Myadm, Myd88, Myh11, Myl9, Mylk, Mypop, Nde1, Nicn1, Npl, Npm1, Nr4a1, Omp, Pam, Pcolce, Pcp4,
Pdgfra, Pdlim1, Pdlim3, Pdzk1ip1, Pex11a, Phf5a, Pla2g10, Plac8, Plet1, Plk3, Plppr2, Pnmt, Polm, Polr2k, Postn, Psd, Ptch1, Ptma, Rack1, Ramp1, Rbfox2, Rbm15, Rbp1, Rcn1, Rdx,
Rgs2, Rhoa, Rpl10, Rpl10a, Rpl13a, Rpl21, Rpl22l1, Rpl23a, Rpl3, Rpl37, Rpl37a, Rpl41, Rpl5, Rpl7, Rpl7a, Rplp0, Rps15a, Rps2, Rps24, Rps26, Rps28, Rps6, S100a10, S100g, Sct,
Sec23b, Selenof, Sema6c, Serinc3, Serpinh1, Sh3bgrl, Shkbp1, Slc25a11, Slc25a4, Slc2a3, Slc39a4, Smoc1, Smoc2, Snrpb, Snrpd2, Sox17, Sox4, Sparc, Sprr1b, St6galnac2, Surf4, Tagln, Tbxa2r, Tgfb1i1, Thap4,
Tmem119, Tmem165, Tmsb4x, Tpm1, Tpt1, Tradd, Tsku, Tuba1a, Twist2, Txnrd3, Uqcrh, Vps26b, Wbp2, Wdr1, Xpnpep1, Zbtb16
